SFRP1
Homo sapiens, Harmonizome dataset LINCS L1000 CMAP CRISPR Knockout Consensus Signatures

secreted frizzled-related protein 1. This gene encodes a member of the SFRP family that contains a cysteine-rich domain homologous to the putative Wnt-binding site of Frizzled proteins. Members of this family act as soluble modulators of Wnt signaling; epigenetic silencing of SFRP genes leads to deregulated activation of the Wnt-pathway which is associated with cancer. This gene may also be involved in determining the polarity of photoreceptor cells in the retina. [provided by RefSeq, Sep 2009] (NCBI Entrez Gene Database, 6422)

Link: https://ncbi.nlm.nih.gov/gene/6422
Set type: gene perturbation
Association: gene-gene associations by differential expression of gene A following perturbation of gene B
Measurement: gene expression by L1000 assay

Increased expression (250):
STK10, MAP7, XIC, MGLL, PEG10, DNAJC12, GATM, LPCAT1, CHGB, DLK1, SRC, ADAT1, SMC1A, SCG5, PLCXD1, GUSBP3, ATP8B1, PLK1, INSM1, DNMT3B, SPINK1, UGT2B15, QPCT, FGFR1, RBM26,
CDCA4, DDX39A, UGT2B17, SRSF1, FNBP1, CXCL12, ETS2, MYO1D, SCGB2A2, CD40, PCSK1, TFPI2, NPTX2, UGDH, TGFBR3, CALML5, KRT2, TACC3, GRB14, ADI1, GOLGA8H, LUC7L3, DKK1, PAPSS2, ACOT7,
PEG3, CCL19, MCOLN1, TUBB2B, CHD1L, HNRNPA2B1, FEZ1, SHTN1, HOXC6, GAS2, SMTN, TOX3, HNRNPM, CRABP2, PRR11, NFATC3, RUFY3, HPGD, CEACAM6, HSPA2, MAN2A1, DDX21, MCAM, KPNA2, LYZ,
CPNE1, DSG1, CLCA1, CPT1A, GPX4, CIT, TM4SF4, SCGN, S100A10, PRUNE2, MEN1, FMO5, ZNF160, SERPINA6, RNPS1, CPE, CTSA, MAEA, ANKRD10, ADGRG2, MCM5, TFF1, ZDHHC11, PON3, TRIM9,
NKX2-2, ACKR1, TLCD3A, ATP5ME, RAPGEF5, COL2A1, ATG3, HMBOX1, KCNS3, RUFY2, FA2H, REEP1, COL4A6, ITM2A, XYLT1, PBX3, SIRT3, LIG1, COL6A2, STK17A, CCR7, PER3, JPT1, GTF2H2B, SORL1,
TSPAN13, TPD52, LGR4, YEATS4, VPS13C, HNRNPA3, VPS72, FBXW12, CPB1, NR0B1, AMZ2, NSD2, PPM1B, MYCN, FUBP1, ZBTB20, HNRNPH3, HOXB7, SLC25A46, LEFTY1, CD200, RCAN2, AHNAK2, DCLK1, PTGDS,
NOS3, COL4A3, WNK1, LDHA, CDCA8, MAT2A, NDUFB4, MPDZ, PTGIS, ARGLU1, IRX5, HMGN5, ARHGAP45, RAB32, RAB3B, CYFIP2, SYBU, CAD, LORICRIN, ITPRID2, POLG2, SPEN, CCNF, PDZD2, PXDN,
PCGF3, ABHD6, MFAP4, CD8A, MYO1B, SLC25A13, DHRS2, FAM222B, CD99, HCLS1, RUBCN, CHGA, SGCE, OAZ1, ZDHHC14, L1TD1, LASP1, DSC1, SMARCA1, SELL, NLRP2, GCG, ALDH2, FST, GOLGA8A,
GAL, CCP110, PPP1CA, CPS1, PRODH, CDR2L, CHEK1, LMCD1, EXOSC10, CERS2, KIF2C, COL15A1, MCM2, CDCA3, PIP, HAL, NUDC, LONP2, ADRA2A, SEPTIN6, NFASC, TPX2, HNRNPAB, NASP, PPT1,
COG2, NAV2, GNAO1, PON2, ESPL1, SCGB1D2, HOXB6, KLF6, LRRC59, ABCA8, SI, PSMC5, HNRNPD, FAM193A, GSE1, CBR3, THBS4, TFF3, CACNA2D2, CACNA1A, TBC1D8, RAD21, PRPF3, RTN4, OGG1

Decreased expression (250):
RPS4Y1, S100A8, TNFSF10, S100A9, CD9, LRRC17, GABRP, ENC1, POSTN, LTF, SLPI, TACSTD2, SAT1, EIF1AY, KDM5D, KRT17, PRR7, TRIB2, RGS4, CSGALNACT1, MMP7, RARRES1, KRT5, PITX3, VTCN1,
FXYD3, CYP1B1, RCBTB2, GPRC5A, KRT15, EFNB2, H2AC6, TLR4, CCL20, ISG20, XAF1, IL1RN, BHLHE41, PTPRO, KRT13, SFRP1, RTP4, CDH1, H1-2, FN1, TMEM158, JAG1, FAM171A1, DNAJB9, LXN,
MSMB, NKX3-1, YME1L1, VEGFA, NEBL, KCNJ16, LOX, ADAM9, MME, RGS10, CRYAB, AK4, DOK5, MYBPC1, MAOA, KRT23, CXCL8, TNFAIP6, NFKBIE, CASP10, LY96, SNHG32, TMPRSS4, TFPI, TRIP6,
GALNT1, IFI16, TAPBPL, EIF5A, KRT6A, CYBB, TRIM38, FZD6, TGFA, PI3, FABP7, MECOM, IFIT2, HNMT, KLK10, LBH, NOTCH3, SERPINB8, SLC4A4, CMAHP, ELK3, ALDH4A1, APOBEC3G, FNDC3B, DDX3Y,
NINJ1, SVIL, PLBD1, DUOX2, BTG2, COL11A1, ATP6V0E2, VSNL1, OGFRL1, TPD52L1, ACSL3, EPHA4, PDE8B, JUP, COQ8A, GMPR, NMB, CTSB, KLF5, ALCAM, MSRB2, ERLIN2, TIMM9, SLC2A3, CEL,
KRT19, PHLDA2, CRYBG1, MXI1, GALNT3, LYN, ZNF91, CSRP3, CLIC3, CDH6, EYA2, LGMN, EHF, KRT14, CD38, S100A7, NMRK1, SPARC, GPX3, PLAAT4, C3, TMPRSS2, PPDPF, CSTA, PAPSS1,
PRKAR2B, MRPL40, SLC6A14, DLD, H2BC5, LMBRD1, KLK6, LY6E, PAK1, MYH10, KCNJ15, STC1, EMP1, LILRA2, IFIT3, CFI, CETN2, ELF5, MB, FOLR1, FOXC1, PIK3CB, TUT7, HBP1, SDC4,
LPAR6, RAP1GAP, MYL2, EFNA1, THEM6, IGFBP5, NRGN, PARM1, KCNJ2, CTBS, SOX9, CD74, PDLIM4, PITX1, MSLN, PLAT, SLC15A2, CHI3L1, NAMPT, PLAUR, BBOX1, S100A12, TSPAN1, CXCL3, SELENBP1,
TRIM29, SERPINA3, HK2, GPR65, PTN, CASP2, PTP4A3, ALOX5, GLUL, CHPT1, ACTN2, ZBED2, FOXG1, FLOT1, CLEC4A, MT1X, TBX2, S100A2, CCNG2, LEPROT, CANX, KLK2, ACP3, KLK11, EDEM1,
NSDHL, ABCA1, HCP5, DNAJC3, FOS, SCD5, CLEC5A, TMOD1, GPD1L, GSTK1, TPM2, TRIM22, TIMP3, WFDC2, GSAP, TNNC1, TCAF1, NEU1, RSAD2, PLCB1, ADGRL2, ADGRG1, KLHL24, FPR1, DIP2C
